# BRD-A05680309_MLS-0390982_A375_24.0_h_10.0_um

Organism: Homo sapiens
Source: Harmonizome dataset LINCS L1000 CMAP Signatures of Differentially Expressed Genes for Small Molecules
Set type: small molecule perturbation
Association: gene-small molecule associations by differential expression of gene following small molecule perturbation
Measurement: gene expression by L1000 assay

Increased expression (27):
1060P11.3, BIRC3, CCL2, CXCL1, CXCL5, CXCL6, CXCL8, DLK1, EFHD2, HMOX1, ICAM1, MAFF, MMP1, MMP7, NAV3, NCAM1, NR4A1, PDE4B, PPP1R15A, RELB, SERPINF1, SMS, SPRY4, SQSTM1, TACSTD2,
TCF4, TNFAIP3

Decreased expression (26):
CXADR, UCHL1, KRT18, SCD, PRUNE2, ENO1, FCN1, FADS1, CFD, VCAN, FBP1, ITGB1BP1, AK4, ENO2, COX5B, PNMA2, CDA, HOXB6, SLC1A1, PXDN, COL3A1, PEG3, IGFBP5, TFAP2B, COL5A2,
CAT
